Organism: Homo sapiens
Source: Harmonizome dataset CMAP Signatures of Differentially Expressed Genes for Small Molecules
Set type: small molecule perturbation
Association: gene-small molecule associations by differential expression of gene following small molecule perturbation
Measurement: gene expression by microarray

Increased expression (99):
ACOX2, ADARB1, AKR1C1, ARHGEF4, CA4, CADM4, CAMKV, CD79A, CDK13, CEP295, CHKB, CHRNB3, COL13A1, COL17A1, CPS1, CREM, CTIF, CXCR4, CYP19A1, CYP7B1, DCAF1, DGAT1, DGCR5, DLC1, DZIP3,
EDA, EDNRA, FBXO21, FGF13, FLJ11710, FLJ22184, FLRT2, FLT3LG, FOXI1, HEG1, HFE, HNRNPD, HOXA11, HUWE1, IFI27, IFI6, ITGB8, KIF13A, KRT75, LAIR2, LAMP1, LILRA1, LY6G6C, MAOB, MAP3K8,
MCAM, MDM2, METTL25B, MID1, MMP11, MRTFA, MUC5B, MVB12B, MYBPC3, MYCN, NAA40, NFATC1, NTRK2, OR12D3, PALM, PBX2, PKNOX1, PLEKHF1, PLK3, PPP1R37, PRKCB, PSMB1, PTPN21, RBM34, RMND5A,
RPS6KA6, RSL1D1, RUNDC3A, SC5D, SDHD, SH3GL3, SLC22A1, SLC33A1, SLC35E2A, SLC6A20, SMR3A, SPON1, SSX1, TEX14, TPMT, TSC22D2, VAMP2, VSNL1, WAPL, ZEB1, ZER1, ZMIZ2, ZNF277, ZZEF1

Decreased expression (98):
- A1CF (APOBEC1 complementation factor)
- ADCY7 (adenylate cyclase 7)
- AHNAK2 (AHNAK nucleoprotein 2)
- ANKRD2 (ankyrin repeat domain 2)
- AQP7 (aquaporin 7)
- ARID3B (AT-rich interaction domain 3B)
- BET1L (Bet1 golgi vesicular membrane trafficking protein like)
- C3 (complement C3)
- CACNA2D2 (calcium voltage-gated channel auxiliary subunit alpha2delta 2)
- CHST8 (carbohydrate sulfotransferase 8)
- CIRSR (corepressor of RBPJ and splicing regulator)
- CMKLR2 (chemerin chemokine-like receptor 2)
- CNTN1 (contactin 1)
- COPG2IT1 (COPG2 imprinted transcript 1)
- CPED1 (cadherin like and PC-esterase domain containing 1)
- CRLF1 (cytokine receptor like factor 1)
- CRYGC (crystallin gamma C)
- DEF6 (DEF6 guanine nucleotide exchange factor)
- DOK5 (docking protein 5)
- DYSF (dysferlin)
- ELAVL3 (ELAV like RNA binding protein 3)
- ELOA2 (elongin A2)
- EPX (eosinophil peroxidase)
- EXOC6B (exocyst complex component 6B)
- EXOSC1 (exosome component 1)
- FAM110B (family with sequence similarity 110 member B)
- FAM120C (family with sequence similarity 120 member C)
- FRMD1 (FERM domain containing 1)
- GAS2 (growth arrest specific 2)
- GEM (GTP binding protein overexpressed in skeletal muscle)
- GFI1 (growth factor independent 1 transcriptional repressor)
- GK2 (glycerol kinase 2)
- GPR27 (G protein-coupled receptor 27)
- GPR39 (G protein-coupled receptor 39)
- H3C6 (H3 clustered histone 6)
- H4C4 (H4 clustered histone 4)
- HCG4 (HLA complex group 4)
- HERC3 (HECT and RLD domain containing E3 ubiquitin protein ligase 3)
- HP (haptoglobin)
- HPN (hepsin)
- IL1RAPL2 (interleukin 1 receptor accessory protein like 2)
- IL2 (interleukin 2)
- INO80D (INO80 complex subunit D)
- ITGA3 (integrin subunit alpha 3)
- KANSL1L (KAT8 regulatory NSL complex subunit 1 like)
- KCNK10 (potassium two pore domain channel subfamily K member 10)
- LINC03124 (long independently transcribed non-coding RNA 3124)
- LRP5L (LDL receptor related protein 5 like (pseudogene))
- MAK (male germ cell associated kinase)
- MXRA8 (matrix remodeling associated 8)
- NCALD (neurocalcin delta)
- OPRPN (opiorphin prepropeptide)
- OR1G1 (olfactory receptor family 1 subfamily G member 1)
- PARP3 (poly(ADP-ribose) polymerase family member 3)
- PAX9 (paired box 9)
- PCDHA5 (protocadherin alpha 5)
- POM121 (POM121 transmembrane nucleoporin)
- PPT2 (palmitoyl-protein thioesterase 2)
- PRAMEF10 (PRAME family member 10)
- PRAMEF11 (PRAME family member 11)
- PRB3 (proline rich protein BstNI subfamily 3)
- PRDM16 (PR/SET domain 16)
- PRSS53 (serine protease 53)
- PSG11 (pregnancy specific beta-1-glycoprotein 11)
- RCN1 (reticulocalbin 1)
- RIN1 (Ras and Rab interactor 1)
- RNF126P1 (ring finger protein 126 pseudogene 1)
- RPL10L (ribosomal protein L10 like)
- S100A2 (S100 calcium binding protein A2)
- S100A7 (S100 calcium binding protein A7)
- SAG (S-antigen visual arrestin)
- SCML2 (Scm polycomb group protein like 2)
- SEMA7A (semaphorin 7A (JohnMiltonHagen blood group))
- SERPINA5 (serpin family A member 5)
- SLC25A21 (solute carrier family 25 member 21)
- SLC34A2 (solute carrier family 34 member 2)
- SLC5A2 (solute carrier family 5 member 2)
- SLC66A1 (solute carrier family 66 member 1)
- SP1 (Sp1 transcription factor)
- SPRR1B (small proline rich protein 1B)
- SSTR4 (somatostatin receptor 4)
- STRA6 (signaling receptor and transporter of retinol STRA6)
- SYNC (syncoilin, intermediate filament protein)
- TAF15 (TATA-box binding protein associated factor 15)
- TBKBP1 (TBK1 binding protein 1)
- TNFRSF17 (TNF receptor superfamily member 17)
- TUBA4B (tubulin alpha 4b)
- TUBB7P (tubulin beta 7 pseudogene)
- VIM (vimentin)
- VIPR1 (vasoactive intestinal peptide receptor 1)
- VN1R1 (vomeronasal 1 receptor 1)
- VNN2 (vanin 2)
- WNT10B (Wnt family member 10B)
- YY2 (YY2 transcription factor)
- ZFHX4 (zinc finger homeobox 4)
- ZNF205 (zinc finger protein 205)
- ZNF701 (zinc finger protein 701)
- ZNF816 (zinc finger protein 816)

Gene list: biperiden-5644
